Organism: Homo sapiens
Source: Enrichr library LINCS L1000 Chem Pert
Set type: genes differentially expressed after treatment with a drug or compound
Resource: https://clue.io/

Up-regulated or higher (44):
- ABCA1 (ATP binding cassette subfamily A member 1)
- ABHD2 (abhydrolase domain containing 2, acylglycerol lipase)
- ADRA1A (adrenoceptor alpha 1A)
- AHCYL2 (adenosylhomocysteinase like 2)
- ALDOB (aldolase, fructose-bisphosphate B)
- AMDHD2 (amidohydrolase domain containing 2)
- AMT (aminomethyltransferase)
- AMZ2 (archaelysin family metallopeptidase 2)
- AOX1 (aldehyde oxidase 1)
- APBB2 (amyloid beta precursor protein binding family B member 2)
- AURKA (aurora kinase A)
- B3GALT1 (beta-1,3-galactosyltransferase 1)
- B4GALT1 (beta-1,4-galactosyltransferase 1)
- BBIP1 (BBSome interacting protein 1)
- BHLHE40 (basic helix-loop-helix family member e40)
- BNC2 (basonuclin zinc finger protein 2)
- BTD (biotinidase)
- CCR9 (C-C motif chemokine receptor 9)
- CDHR1 (cadherin related family member 1)
- CLDN7 (claudin 7)
- COL19A1 (collagen type XIX alpha 1 chain)
- COLGALT2 (collagen beta(1-O)galactosyltransferase 2)
- CREB3L1 (cAMP responsive element binding protein 3 like 1)
- DHRS9 (dehydrogenase/reductase 9)
- DTL (denticleless E3 ubiquitin protein ligase adapter)
- ERGIC3 (ERGIC and golgi 3)
- FGFR4 (fibroblast growth factor receptor 4)
- GATA3 (GATA binding protein 3)
- IL16 (interleukin 16)
- ITFG2 (integrin alpha FG-GAP repeat containing 2)
- ITGA4 (integrin subunit alpha 4)
- KAT7 (lysine acetyltransferase 7)
- KHDRBS3 (KH RNA binding domain containing, signal transduction associated 3)
- LHCGR (luteinizing hormone/choriogonadotropin receptor)
- MELK (maternal embryonic leucine zipper kinase)
- METTL4 (methyltransferase 4, N6-adenosine)
- PROS1 (protein S)
- PRY (PTPN13 like Y-linked)
- PTK2B (protein tyrosine kinase 2 beta)
- PTMA (prothymosin alpha)
- RPAP1 (RNA polymerase II associated protein 1)
- SH3BP5 (SH3 domain binding protein 5)
- SYNGR3 (synaptogyrin 3)
- USP14 (ubiquitin specific peptidase 14)

Down-regulated or lower (41):
- EGFR (epidermal growth factor receptor)
- TALDO1 (transaldolase 1)
- SRCAP (Snf2 related CREBBP activator protein)
- IDH3A (isocitrate dehydrogenase (NAD(+)) 3 catalytic subunit alpha)
- ACOX1 (acyl-CoA oxidase 1)
- RAB11B (RAB11B, member RAS oncogene family)
- HUS1 (HUS1 checkpoint clamp component)
- ZNF821 (zinc finger protein 821)
- CYP51A1 (cytochrome P450 family 51 subfamily A member 1)
- P2RY14 (purinergic receptor P2Y14)
- DYNLL1 (dynein light chain LC8-type 1)
- L1CAM (L1 cell adhesion molecule)
- ZNF862 (zinc finger protein 862)
- ASMT (acetylserotonin O-methyltransferase)
- ATG12 (autophagy related 12)
- CCDC85B (coiled-coil domain containing 85B)
- ST3GAL5 (ST3 beta-galactoside alpha-2,3-sialyltransferase 5)
- ATXN2L (ataxin 2 like)
- DLGAP2 (DLG associated protein 2)
- CDC14A (cell division cycle 14A)
- DPYD (dihydropyrimidine dehydrogenase)
- CCHCR1 (coiled-coil alpha-helical rod protein 1)
- NAV2 (neuron navigator 2)
- WASHC3 (WASH complex subunit 3)
- ADD3 (adducin 3)
- CHML (CHM like Rab escort protein)
- AP1S2 (adaptor related protein complex 1 subunit sigma 2)
- P2RY2 (purinergic receptor P2Y2)
- BEX4 (brain expressed X-linked 4)
- NRTN (neurturin)
- TANC2 (tetratricopeptide repeat, ankyrin repeat and coiled-coil containing 2)
- NET1 (neuroepithelial cell transforming 1)
- NPAS2 (neuronal PAS domain protein 2)
- CCDC40 (coiled-coil domain 40 molecular ruler complex subunit)
- CCNC (cyclin C)
- CASP10 (caspase 10)
- RBCK1 (RANBP2-type and C3HC4-type zinc finger containing 1)
- PVR (PVR cell adhesion molecule)
- IL22RA1 (interleukin 22 receptor subunit alpha 1)
- NRXN2 (neurexin 2)
- COL4A3 (collagen type IV alpha 3 chain)

Gene list: CPC009 MCF7 6H-BRD-K51377689-10.0
